Organism: Homo sapiens
Source: Harmonizome dataset LINCS L1000 CMAP CRISPR Knockout Consensus Signatures
Set type: gene perturbation
Association: gene-gene associations by differential expression of gene A following perturbation of gene B
Measurement: gene expression by L1000 assay

Increased expression (250):
LTF ATF3 KRT19 CFB H1-2 CSTA CDKN1A TBC1D9 S100P H2AC6 SAT1 GPNMB S100A8 LGALS3 DNAJC15 AKR1C3 IFI27 KYNU SLC1A1 SCGB2A1 G0S2 PDP1 LY96 DRC9 LMO2
H2BC5 TNFSF10 STEAP1 MDK FTH1 ALDH2 SLPI SGK1 IL1RN GPX1 SIK1 TNFAIP2 TACSTD2 MT1G GRN KRT7 BASP1 MT1H S100A9 RAB13 CYBA GABRP CXCL8 SNAI2 SLC25A46
MSMB JUNB TFRC NEU1 EPHX1 AKR1C2 LCN2 ANPEP PLEKHA5 KRT17 CD9 MT1E MT1X KRT23 FXYD3 COL6A2 MT1F TSPAN8 BIK PLAUR POSTN PPP1R15A MNAT1 CSGALNACT1 MLF1
SLC22A4 BTG2 COPS7A MT1HL1 FOSB CRISP3 LEPROT HNMT CHN2 GLRX PLXNB2 CCK KRAS CITED2 CXCL1 TMBIM1 LYPLA1 CSRP3 RXYLT1 TUBB2A DAXX ITM2C PAPSS1 H2BC21 DUSP5
PDLIM4 IFT20 ADD3 MT2A CSRP1 GSTO1 KRT13 GPATCH2 MAGEA3 ATP6V1C1 RIN2 SDC4 BBOF1 COL6A3 TMEM59 LPAR6 FUCA1 TOB1 MYRF HSPA1A GSTP1 FGFR2 CA2 IL1R1 TSPAN1
MIR22HG ORM1 VNN1 KRT5 TMPRSS4 ZC3H12A BID CFAP298 MVP MAPK6 ACP5 SERPINA5 LY75 PCNA PTGES IFI30 CSTB NQO1 ALOX5 CAV1 SORBS2 CDKN1C AKR1C1 KRT15 COL1A2
TPBG CHI3L2 ATP6V1G1 TNFAIP6 SLC30A1 GABARAPL1 MMP9 PERP CYBRD1 WFDC2 CD74 RCBTB2 WNT5A IFITM3 CAPG HMGA1 PLEKHF2 ARID4A IRS1 CRIP1 FGFR3 S100A12 ATF4 PLPP3 MCUR1
TNIP1 H1-0 PANK2 PPM1H POU2AF1 TRIB2 RRAD ELL2 MOSPD1 XIC SERPINA1 BAMBI TNFRSF14 TPPP3 SULT1A1 LUM GLUL ZMYM2 CXCL2 BMP2 ARHGEF3 TGIF1 PSD3 MAFB BBLN
DSE SPR ARNT2 ARPC1B EVI2A CLDN10 TIMP1 CYP26B1 HLA-B CCL20 KLF4 PDXK CORO1B UPK1B SST MET SLC31A2 BCL3 MRPS16 NPL TESK1 ARMCX2 NPTXR TYMP GMPR
YPEL5 PAH BIRC3 EYA2 CTSH CD40 SELENBP1 FKBP1B SNAPC1 PTP4A1 HLA-F ST18 TRIP6 PLAAT4 S100A11 SNHG32 PLBD1 TFPI2 PIBF1 FGGY FXR1 CAV2 MREG MAGED2 WIPI1

Decreased expression (250):
LSM5, NETO2, HOPX, RPS4Y1, CEACAM5, LCP1, HEATR1, NPIPB3, PBX3, CXCL14, GUSBP3, KIF20A, GSTA4, PCP4, MAP7, LPCAT1, ATP8B1, ZNF160, TGFBR3, MOXD1, CEACAM6, NOTCH2, SFTPC, MYH11, LIMCH1,
TFF3, CIT, SORBS3, LMO3, ATP8A1, CTSG, MATN2, CREB3L2, PRUNE2, PRR11, ZNF721, ADGRF5, ZW10, CD320, DHFR, HMGCS1, PLA2G2A, PARP1, TTC39A, LRRC37A3, GNAS, CCL21, SPINK2, ATP10B, GAL,
TUBB2B, FBN2, FAR2, HNRNPH1, CYFIP2, DEGS1, KDM5D, DIP2A, PTGIS, C7, STK10, CENPE, RPL23AP32, EI24, TIMELESS, ADGRG6, ADH1B, NOTCH2NLA, HAUS2, TRIP13, SFRP4, PCSK1, COXFA4L2, SFTPB, PLN,
ZNF611, COLEC12, GTF2H3, LMNB1, NCAPD3, LDOC1, EIF1AY, AUTS2, RPL10, PCDH9, GOLGA8H, ADGRL3, HOXA5, TBL1X, PCCB, SPINK4, IGLL1, C1QB, ISOC1, FBXW12, KRT1, CDH6, LMNB2, TARP, USP7,
RET, VDAC1, PPP2R1B, MCTP2, NAP1L1, CXCL12, WT1, NELFCD, DPY19L1, EFEMP1, PNMA2, ANKS1B, SLC37A4, TMX4, SVEP1, KRT2, TMEM158, PRKDC, ABCC3, FUBP1, GPM6A, FCMR, CXCR4, CD93, COL4A2,
SPOCK2, XRCC2, JAM3, KANK1, TLE4, ARHGEF10, NR2F1, FAM20B, FOXM1, SORL1, CENPF, ALDH3A2, COCH, F2R, NUP205, MARCHF3, HPGD, RPS17, CCL19, KDR, AEBP1, NKX2-1, TIMP3, MEOX2, IGFBP5,
STT3A, POLR1B, ACSL1, EPHB3, SKAP2, PDGFRA, NCAPD2, MGP, HNRNPA3, MEN1, DHRS7, CHD7, SPDL1, CD8A, TMEM45A, PGRMC2, TENT4A, ANP32E, EFNA5, P3H2, TYRP1, GLS, ITGA7, ACLY, LARS1,
HADHA, ABCA3, SNRPD1, SLC35F2, LORICRIN, API5, CCT5, FGFBP1, ABLIM1, SHCBP1, NAV2, ACKR1, NEFM, GAB2, CHD1L, ZMIZ1, HILPDA, OPN3, KRT20, EPHX3, SFPQ, SLIT2, AOC3, NFIB, CRYBG1,
LGR4, PHC3, NAT10, GLB1L2, ACAA2, NSD2, INSM1, FAM13A, TRMT2B, ATP5ME, PRPF8, RPRD2, TTC28, JADE1, ACTC1, GZMK, ESYT1, RPL36, CDH2, CGA, KIF11, PAN2, CALML3, ATP9A, BMP7,
RNF125, HIP1, TNC, APH1A, FJX1, ADARB1, KIF18B, ZNF44, DHCR7, THBS1, HOXB5, TYROBP, RASA4, SYNM, SKP2, LRRN3, NELL1, NMB, PIMREG, ARHGAP15, PDE4D, TRIM44, GATA6, DCAF16, NUP160

Set: NME2
NME/NM23 nucleoside diphosphate kinase 2. Nucleoside diphosphate kinase (NDK) exists as a hexamer composed of 'A' (encoded by NME1) and 'B' (encoded by this gene) isoforms. Multiple alternatively spliced transcript variants have been found for this gene. Read-through transcription from the neighboring upstream gene (NME1) generates naturally-occurring transcripts (NME1-NME2) that encode a fusion protein comprised of sequence sharing identity with each individual gene product. [provided by RefSeq, Nov 2010] (NCBI Entrez Gene Database, 4831)
Link: https://ncbi.nlm.nih.gov/gene/4831
